Olcegepant
Homo sapiens, Enrichr library Proteomics Drug Atlas 2023

Set type: proteins whose abundance changes after treatment with a compound
Resource: https://www.nature.com/articles/s41587-022-01539-0

Up-regulated or higher (147):
ABCA12, ABCB4, ABHD2, ABLIM3, ALDH1L1, ALDH1L2, ANKLE1, ANKRD36, ARHGAP22, ARL16, ARL4A, ARL4C, ASAP3, ASTE1, ATF3, ATL1, BAIAP2, BFAR, BRWD1, CAPN6, CBFA2T2, CCDC14, CCDC28A, CDCA4, CDX2,
CEP70, CHN1, COBL, COMMD3, COMMD9, COPZ1, CPLANE1, CRYBG2, DAAM1, DEPDC7, DMD, DUS4L, E2F1, EGR1, EIF4B, EIF4EBP1, FAM53C, FANCL, FBXL15, FGFR1, FNIP1, FRMD6, FTH1, FZR1, GPR161,
HAUS7, HEMK1, HERC3, HIF1A, HSPH1, IFNAR1, IFT22, IL17RB, IRGQ, JMJD8, KCTD21, KLHL15, KLHL2, LACC1, LIN37, LINS1, LIPT1, LRRC49, MAGEA2, MAST3, MGA, MIEF2, MRAS, MSH5, NDEL1,
NDFIP1, NDUFB5, NDUFS7, NFYA, NHEJ1, NOS3, NRIP1, ODC1, PBX3, PKD2, PLSCR3, PMS2, PRODH, PTTG1IP, PYGM, RAB6D, RAD52, RBAK, RP9, RUNX2, S100A5, SCMH1, SELENOF, SFXN5, SH3D19,
SHANK3, SLC12A9, SLC35A4, SLC41A1, SLC61A1, SNX21, SNX33, SON, SPIN2B, SPOPL, SPPL2A, SPPL3, SRD5A3, SUPT7L, SYNE1, TCEA2, TEN1, TENT5A, TFAP2A, TIAM2, TIMM10B, TMEM106C, TMEM179B, TMTC4, TNS3,
TPGS2, TSPAN3, TSTD1, USP27X, USP42, VEZT, YIPF4, ZBTB43, ZC3H14, ZFAND2A, ZFPM1, ZNF106, ZNF200, ZNF276, ZNF337, ZNF354B, ZNF385B, ZNF410, ZNF552, ZNF624, ZNF771, ZRANB1

Down-regulated or lower (144):
- PGPEP1 (pyroglutamyl-peptidase I)
- RNF114 (ring finger protein 114)
- DCDC1 (doublecortin domain containing 1)
- TACC3 (transforming acidic coiled-coil containing protein 3)
- PIP (prolactin induced protein)
- BLOC1S3 (biogenesis of lysosomal organelles complex 1 subunit 3)
- SNAPIN (SNAP associated protein)
- FRMPD3 (FERM and PDZ domain containing 3)
- CUEDC2 (CUE domain containing 2)
- FAM107B (family with sequence similarity 107 member B)
- BORCS6 (BLOC-1 related complex subunit 6)
- CCDC88A (coiled-coil and HOOK domain protein 88A)
- SLC6A17 (solute carrier family 6 member 17)
- PPP1R2B (PPP1R2 family member B)
- S100A4 (S100 calcium binding protein A4)
- CETN1 (centrin 1)
- MED4 (mediator complex subunit 4)
- SH3BP5L (SH3 binding domain protein 5 like)
- PSEN1 (presenilin 1)
- RNF220 (ring finger protein 220)
- AP1S2 (adaptor related protein complex 1 subunit sigma 2)
- FAM174A (family with sequence similarity 174 member A)
- CLASP1 (cytoplasmic linker associated protein 1)
- GAS2L1 (growth arrest specific 2 like 1)
- APLP1 (amyloid beta precursor like protein 1)
- AK2 (adenylate kinase 2)
- TRIAP1 (TP53 regulated inhibitor of apoptosis 1)
- AZGP1 (alpha-2-glycoprotein 1, zinc-binding)
- SLC35A5 (solute carrier family 35 member A5)
- MYZAP (myocardial zonula adherens protein)
- COQ4 (coenzyme Q4)
- PITPNM2 (phosphatidylinositol transfer protein membrane associated 2)
- N4BP2L2 (NEDD4 binding protein 2 like 2)
- H2AZ1 (H2A.Z variant histone 1)
- YBEY (ybeY metalloendoribonuclease)
- ANXA6 (annexin A6)
- CCND3 (cyclin D3)
- MCRIP1 (MAPK regulated corepressor interacting protein 1)
- PHLPP1 (PH domain and leucine rich repeat protein phosphatase 1)
- B2M (beta-2-microglobulin)
- CFAP36 (cilia and flagella associated protein 36)
- BHLHA15 (basic helix-loop-helix family member a15)
- VWA5B2 (von Willebrand factor A domain containing 5B2)
- PRDM4 (PR/SET domain 4)
- CDKN1A (cyclin dependent kinase inhibitor 1A)
- SNRPC (small nuclear ribonucleoprotein polypeptide C)
- WHR1 (winged helix repair factor 1)
- ZNF791 (zinc finger protein 791)
- TRAM2 (translocation associated membrane protein 2)
- LMOD1 (leiomodin 1)
- CEPT1 (choline/ethanolamine phosphotransferase 1)
- TMOD3 (tropomodulin 3)
- ZMAT5 (zinc finger matrin-type 5)
- NCKAP5L (NCK associated protein 5 like)
- PDLIM1 (PDZ and LIM domain 1)
- SULT1C2 (sulfotransferase family 1C member 2)
- ZNF729 (zinc finger protein 729)
- TRAK1 (trafficking kinesin protein 1)
- PTMS (parathymosin)
- AP4S1 (adaptor related protein complex 4 subunit sigma 1)
- RILPL1 (Rab interacting lysosomal protein like 1)
- KCTD12 (potassium channel tetramerization domain containing 12)
- KGD4 (alpha-ketoglutarate dehydrogenase subunit 4)
- LYST (lysosomal trafficking regulator)
- NUCB2 (nucleobindin 2)
- KBTBD8 (kelch repeat and BTB domain containing 8)
- RCN1 (reticulocalbin 1)
- IER2 (immediate early response 2)
- TTLL4 (tubulin tyrosine ligase like 4)
- PSMB9 (proteasome 20S subunit beta 9)
- AGAP2 (ArfGAP with GTPase domain, ankyrin repeat and PH domain 2)
- CMC2 (C-X9-C motif containing 2)
- PPP2R2B (protein phosphatase 2 regulatory subunit Bbeta)
- UBXN1 (UBX domain protein 1)
- HMBOX1 (homeobox containing 1)
- TNKS2 (tankyrase 2)
- TPM4 (tropomyosin 4)
- ALDH1A1 (aldehyde dehydrogenase 1 family member A1)
- PSME1 (proteasome activator subunit 1)
- TSPAN33 (tetraspanin 33)
- ENY2 (ENY2 transcription and export complex 2 subunit)
- UBXN7 (UBX domain protein 7)
- FSTL3 (follistatin like 3)
- CDC26 (cell division cycle 26)
- IGFBP2 (insulin like growth factor binding protein 2)
- MARVELD3 (MARVEL domain containing 3)
- RNF126 (ring finger protein 126)
- ITGA1 (integrin subunit alpha 1)
- FCHO1 (FCH and mu domain containing endocytic adaptor 1)
- PRKCSH (PRKCSH beta subunit of glucosidase II)
- CKS1B (CDC28 protein kinase regulatory subunit 1B)
- DNPEP (aspartyl aminopeptidase)
- CHRNA5 (cholinergic receptor nicotinic alpha 5 subunit)
- SLC25A36 (solute carrier family 25 member 36)
- MYO15B (myosin XVB)
- SNTB1 (syntrophin beta 1)
- NABP1 (nucleic acid binding protein 1)
- OBSL1 (obscurin like cytoskeletal adaptor 1)
- HPCAL4 (hippocalcin like 4)
- UBL4A (ubiquitin like 4A)
- ZYX (zyxin)
- ABCA7 (ATP binding cassette subfamily A member 7)
- TMEM222 (transmembrane protein 222)
- ATOX1 (antioxidant 1 copper chaperone)
- RBX1 (ring-box 1)
- ATXN1L (ataxin 1 like)
- PKM (pyruvate kinase M1/2)
- FUBP1 (far upstream element binding protein 1)
- STMN2 (stathmin 2)
- WTAP (WT1 associated protein)
- TSSC4 (tumor suppressing subtransferable candidate 4)
- PNPO (pyridoxamine 5'-phosphate oxidase)
- CALU (calumenin)
- NLRP1 (NLR family pyrin domain containing 1)
- SAT2 (spermidine/spermine N1-acetyltransferase family member 2)
- ADGRG6 (adhesion G protein-coupled receptor G6)
- FKBP1A (FKBP prolyl isomerase 1A)
- SKA3 (spindle and kinetochore associated complex subunit 3)
- DDA1 (DET1 and DDB1 associated 1)
- PLEKHA8 (pleckstrin homology domain containing A8)
- MOB3A (MOB kinase activator 3A)
- ANAPC11 (anaphase promoting complex subunit 11)
- IQCJ-SCHIP1 (IQCJ-SCHIP1 readthrough)
- AMZ2 (archaelysin family metallopeptidase 2)
- ZNF503 (zinc finger protein 503)
- MEGF6 (multiple EGF like domains 6)
- CCDC90B (coiled-coil domain containing 90B)
- NFYB (nuclear transcription factor Y subunit beta)
- TMOD1 (tropomodulin 1)
- MTRES1 (mitochondrial transcription rescue factor 1)
- GLCCI1 (glucocorticoid induced 1)
- STMN1 (stathmin 1)
- HMGB2 (high mobility group box 2)
- EEF1B2 (eukaryotic translation elongation factor 1 beta 2)
- PALB2 (partner and localizer of BRCA2)
- ADAM21 (ADAM metallopeptidase domain 21)
- PCDH1 (protocadherin 1)
- SUCO (SUN domain containing ossification factor)
- FGFBP1 (fibroblast growth factor binding protein 1)
- RPS21 (ribosomal protein S21)
- BAG3 (BAG cochaperone 3)
- AOC1 (amine oxidase copper containing 1)
- TFAP4 (transcription factor AP-4)
- RBL2 (RB transcriptional corepressor like 2)
